# CPC016 HEPG2 6H-vinblastine sulfate-10.0

Organism: Homo sapiens
Source: Enrichr library LINCS L1000 Chem Pert
Set type: genes differentially expressed after treatment with a drug or compound
Resource: https://clue.io/

Up-regulated or higher (61):
- ANGPTL2 (angiopoietin like 2)
- ANKRD36BP2 (ankyrin repeat domain 36B pseudogene 2)
- ANP32A (acidic nuclear phosphoprotein 32 family member A)
- APMAP (adipocyte plasma membrane associated protein)
- APOE (apolipoprotein E)
- ATP2B1 (ATPase plasma membrane Ca2+ transporting 1)
- BAHCC1 (BAH domain and coiled-coil containing 1)
- BATF (basic leucine zipper ATF-like transcription factor)
- BBS4 (Bardet-Biedl syndrome 4)
- BCL7A (BAF chromatin remodeling complex subunit BCL7A)
- BLVRB (biliverdin reductase B)
- BNIP3 (BCL2 interacting protein 3)
- CACNG4 (calcium voltage-gated channel auxiliary subunit gamma 4)
- CACNG5 (calcium voltage-gated channel auxiliary subunit gamma 5)
- CALM1 (calmodulin 1)
- CARMIL1 (capping protein regulator and myosin 1 linker 1)
- CCHCR1 (coiled-coil alpha-helical rod protein 1)
- CDC14B (cell division cycle 14B)
- CDC40 (cell division cycle 40)
- CDHR1 (cadherin related family member 1)
- CELSR3 (cadherin EGF LAG seven-pass G-type receptor 3)
- CEP72 (centrosomal protein 72)
- CEP85 (centrosomal protein 85)
- COLGALT2 (collagen beta(1-O)galactosyltransferase 2)
- CTBP2 (C-terminal binding protein 2)
- CTBS (chitobiase)
- CYLD (CYLD lysine 63 deubiquitinase)
- DKK3 (dickkopf Wnt signaling pathway inhibitor 3)
- DNAH6 (dynein axonemal heavy chain 6)
- DNAI2 (dynein axonemal intermediate chain 2)
- DPM2 (dolichyl-phosphate mannosyltransferase subunit 2, regulatory)
- DSG2 (desmoglein 2)
- ENPP1 (ectonucleotide pyrophosphatase/phosphodiesterase 1)
- EP400 (E1A binding protein p400)
- ETV5 (ETS variant transcription factor 5)
- EZH1 (enhancer of zeste 1 polycomb repressive complex 2 subunit)
- FOXJ3 (forkhead box J3)
- GABRB3 (gamma-aminobutyric acid type A receptor subunit beta3)
- HCG4 (HLA complex group 4)
- HLA-DRA (major histocompatibility complex, class II, DR alpha)
- HNF4G (hepatocyte nuclear factor 4 gamma)
- HNRNPH2 (heterogeneous nuclear ribonucleoprotein H2)
- IL22RA1 (interleukin 22 receptor subunit alpha 1)
- JPT2 (Jupiter microtubule associated homolog 2)
- KIF5C (kinesin family member 5C)
- LCK (LCK proto-oncogene, Src family tyrosine kinase)
- LEPR (leptin receptor)
- LST1 (leukocyte specific transcript 1)
- NALF2 (NALCN channel auxiliary factor 2)
- NAXD (NAD(P)HX dehydratase)
- NUFIP1 (nuclear FMR1 interacting protein 1)
- PAX8 (paired box 8)
- RNH1 (ribonuclease/angiogenin inhibitor 1)
- RNMT (RNA guanine-7 methyltransferase)
- SH3BP5 (SH3 domain binding protein 5)
- SLC5A6 (solute carrier family 5 member 6)
- SMC1A (structural maintenance of chromosomes 1A)
- SPAG7 (sperm associated antigen 7)
- SPDL1 (spindle apparatus coiled-coil protein 1)
- TMEM230 (transmembrane protein 230)
- TSPAN3 (tetraspanin 3)

Down-regulated or lower (34):
- ABAT (4-aminobutyrate aminotransferase)
- ABCA1 (ATP binding cassette subfamily A member 1)
- ACTL7A (actin like 7A)
- ANK1 (ankyrin 1)
- ANK2 (ankyrin 2)
- ANKRD12 (ankyrin repeat domain 12)
- ANKRD2 (ankyrin repeat domain 2)
- ARHGAP26 (Rho GTPase activating protein 26)
- B4GALT4 (beta-1,4-galactosyltransferase 4)
- CASKIN2 (CASK interacting protein 2)
- CD4 (CD4 molecule)
- CD81 (CD81 molecule)
- CLN3 (CLN3 lysosomal/endosomal transmembrane protein, battenin)
- CRBN (cereblon)
- CRYZ (crystallin zeta)
- CTSS (cathepsin S)
- EP300 (EP300 lysine acetyltransferase)
- FKBP1A (FKBP prolyl isomerase 1A)
- GOLGA2 (golgin A2)
- GYG2 (glycogenin 2)
- ICAM3 (intercellular adhesion molecule 3)
- IGF2R (insulin like growth factor 2 receptor)
- IGFBP1 (insulin like growth factor binding protein 1)
- IL13RA1 (interleukin 13 receptor subunit alpha 1)
- KLK8 (kallikrein related peptidase 8)
- L1CAM (L1 cell adhesion molecule)
- MBNL2 (muscleblind like splicing regulator 2)
- NR2E3 (nuclear receptor subfamily 2 group E member 3)
- PPP1CA (protein phosphatase 1 catalytic subunit alpha)
- PRR5 (proline rich 5)
- SNHG20 (small nucleolar RNA host gene 20)
- SRC (SRC proto-oncogene, non-receptor tyrosine kinase)
- TMEM144 (transmembrane protein 144)
- ZXDB (zinc finger X-linked duplicated B)
